Organism: Homo sapiens
Source: Harmonizome dataset Tahoe Therapeutics Tahoe 100M Perturbation Atlas
Set type: drug perturbation
Association: gene-drug perturbation associations by differential expression of gene following drug perturbation
Measurement: gene expression by RNA-seq

Increased expression (100):
- CD44 (CD44 molecule (IN blood group))
- FNDC3B (fibronectin type III domain containing 3B)
- ITGA2 (integrin subunit alpha 2)
- DST (dystonin)
- PALM2AKAP2 (PALM2 and AKAP2 fusion)
- UACA (uveal autoantigen with coiled-coil domains and ankyrin repeats)
- MACF1 (microtubule actin crosslinking factor 1)
- FMNL2 (formin like 2)
- ERC2 (ELKS/RAB6-interacting/CAST family member 2)
- BIRC3 (baculoviral IAP repeat containing 3)
- SVIL (supervillin)
- IMMP2L (inner mitochondrial membrane peptidase subunit 2)
- PHLDB2 (pleckstrin homology like domain family B member 2)
- ZC3HAV1 (zinc finger CCCH-type containing, antiviral 1)
- AKAP12 (A-kinase anchoring protein 12)
- PLOD2 (procollagen-lysine,2-oxoglutarate 5-dioxygenase 2)
- SLC38A2 (solute carrier family 38 member 2)
- AHNAK (AHNAK nucleoprotein)
- ANO6 (anoctamin 6)
- HIVEP2 (HIVEP zinc finger 2)
- NT5E (5'-nucleotidase ecto)
- ZBTB20 (zinc finger and BTB domain containing 20)
- ANGPTL4 (angiopoietin like 4)
- SAMD4A (sterile alpha motif domain containing 4A)
- TRIO (trio Rho guanine nucleotide exchange factor)
- OSMR (oncostatin M receptor)
- RIGI (RNA sensor RIG-I)
- MAP4K4 (mitogen-activated protein kinase kinase kinase kinase 4)
- PITPNC1 (phosphatidylinositol transfer protein cytoplasmic 1)
- CRIM1 (cysteine rich transmembrane BMP regulator 1)
- SDC4 (syndecan 4)
- HMGA2 (high mobility group AT-hook 2)
- BASP1 (brain abundant membrane attached signal protein 1)
- LRRFIP1 (LRR binding FLII interacting protein 1)
- SH3KBP1 (SH3 domain containing kinase binding protein 1)
- SMAD3 (SMAD family member 3)
- NAV2 (neuron navigator 2)
- LDHA (lactate dehydrogenase A)
- BCAR3 (BCAR3 adaptor protein, NSP family member)
- VMP1 (vacuole membrane protein 1)
- ASPH (aspartate beta-hydroxylase)
- TM4SF1 (transmembrane 4 L six family member 1)
- TPT1 (tumor protein, translationally-controlled 1)
- ATXN1 (ataxin 1)
- EFNA5 (ephrin A5)
- ENO1 (enolase 1)
- RAD51B (RAD51 paralog B)
- SMYD3 (SET and MYND domain containing 3)
- ARHGEF28 (Rho guanine nucleotide exchange factor 28)
- ABL2 (ABL proto-oncogene 2, non-receptor tyrosine kinase)
- ETS1 (ETS proto-oncogene 1, transcription factor)
- PTK2 (protein tyrosine kinase 2)
- RASAL2 (RAS protein activator like 2)
- AKAP13 (A-kinase anchoring protein 13)
- HSP90AB1 (heat shock protein 90 alpha family class B member 1)
- PPFIBP1 (PPFIB scaffold protein 1)
- BICD1 (BICD cargo adaptor 1)
- IGF2BP3 (insulin like growth factor 2 mRNA binding protein 3)
- B2M (beta-2-microglobulin)
- NEDD4 (NEDD4 E3 ubiquitin protein ligase)
- MBNL1 (muscleblind like splicing regulator 1)
- VIM (vimentin)
- PRSS23 (serine protease 23)
- FMN1 (formin 1)
- IFIT2 (interferon induced protein with tetratricopeptide repeats 2)
- RTN4 (reticulon 4)
- LPP (LIM domain containing preferred translocation partner in lipoma)
- TGFBR2 (transforming growth factor beta receptor 2)
- ELL2 (elongation factor for RNA polymerase II 2)
- NALCN (sodium leak channel, non-selective)
- RAI14 (retinoic acid induced 14)
- AGAP1 (ArfGAP with GTPase domain, ankyrin repeat and PH domain 1)
- PMEPA1 (prostate transmembrane protein, androgen induced 1)
- ERBIN (erbb2 interacting protein)
- SERPINE2 (serpin family E member 2)
- SERPINE1 (serpin family E member 1)
- YBX3 (Y-box binding protein 3)
- SASH1 (SAM and SH3 domain containing 1)
- RPS6 (ribosomal protein S6)
- NFKBIA (NFKB inhibitor alpha)
- PCCA (propionyl-CoA carboxylase subunit alpha)
- MAP3K20 (mitogen-activated protein kinase kinase kinase 20)
- JMJD1C (jumonji domain containing 1C)
- NEDD4L (NEDD4 like E3 ubiquitin protein ligase)
- DCBLD2 (discoidin, CUB and LCCL domain containing 2)
- ASAP1 (ArfGAP with SH3 domain, ankyrin repeat and PH domain 1)
- MYH9 (myosin heavy chain 9)
- SOS1 (SOS Ras/Rac guanine nucleotide exchange factor 1)
- ZMYND8 (zinc finger MYND-type containing 8)
- SPOCK1 (SPARC (osteonectin), cwcv and kazal like domains proteoglycan 1)
- FAM3C (FAM3 metabolism regulating signaling molecule C)
- TANC2 (tetratricopeptide repeat, ankyrin repeat and coiled-coil containing 2)
- HPCAL1 (hippocalcin like 1)
- DSCAM (DS cell adhesion molecule)
- FER (FER tyrosine kinase)
- SEMA3C (semaphorin 3C)
- CD55 (CD55 molecule (Cromer blood group))
- BMPR2 (bone morphogenetic protein receptor type 2)
- SLC35F2 (solute carrier family 35 member F2)
- ARID1B (AT-rich interaction domain 1B)

Decreased expression (100):
GAPDH, TAF1D, HSPA5, POLR2A, NUP58, HSP90AA1, WDR45B, IARS1, HILPDA, INTS6, SNX14, EIF2S2, RPLP1, HSPA9, GFPT1, RPL35A, SLC2A3, COPB2, COPB1, SEC24A, CANX, MORF4L2, HM13, BSG, RPL28,
ERO1A, ZBTB43, RPL23, SRSF11, TPX2, EIF1, WAC, DNAJC25, NSD2, HOMER1, MIS18BP1, PGM3, RNF111, MIDEAS, P4HB, SEPTIN7, RPLP0, TTK, ANLN, FOXO3, PJA2, HELZ, SGO2, KDM3A, TNPO1,
ZCCHC7, HDLBP, NUCKS1, UBXN7, INSIG1, TFG, RAB1A, TFRC, XPO6, RAB3GAP1, EIF2AK3, COPA, COG5, TRA2B, MCTP1, PEAK1, UBE2O, HMGB2, ZNF292, SEC24D, BUB1, CCDC47, RPS23, GOLGA2, ADIPOR2,
RPS19, TP53, MTDH, TRA2A, MTF2, SNAPC1, COG6, TMEM263, ETF1, BAZ2A, SLF1, AKAP10, SMC4, ERLEC1, LMAN1, TCERG1, GNAS, ANKRD37, ARF4, PPP1R10, HSPH1, NSUN2, ZNF207, APOLD1, CALU

Gene set: Pasireotide (acetate)_SW 1271
Pasireotide (acetate) perturbation in SW 1271 cell line (Tahoe Therapeutics)
